LY-294002-6995
Homo sapiens, Harmonizome dataset CMAP Signatures of Differentially Expressed Genes for Small Molecules

Set type: small molecule perturbation
Association: gene-small molecule associations by differential expression of gene following small molecule perturbation
Measurement: gene expression by microarray

Increased expression (99):
ALDH3B1, ALPK1, ANKZF1, APOLD1, ARAP1, ATG13, BNIP3L, BTG1, C14orf93, C19orf73, CASP1, CCDC28A, CCNG2, CD44, CDK12, CLDN15, CRIPT, CYLD, DDR1-DT, DEPTOR, DNAJB12, DNAJC4, DOK1, DRD1, FAM149B1,
FBXL2, FGD1, GLS, GPRC5A, GRB7, H2BC17, H2BC5, H3C10, HBP1, IFI27, IFI6, IFIT1, IFITM1, INPP5K, INTS7, IRF9, IRS2, ISG15, KLF6, KLHL24, KRT19P2, LEPR, LMO2, LPIN1, MAFF,
MARF1, MED6, MXD3, N4BP2L2, NEBL, NUMA1, OAS1, PAQR6, PATJ, PATZ1, PBXIP1, PLCB3, PMS2P2, PTCH1, PTPRE, RECQL5, RIN2, RNMT, RPS6KA5, RTN2, SFI1, SIDT2, SIK3, SIX2, SLC22A1,
SLC35D1, SP110, SPSB3, STAG3L1, STON1, SYNJ2, TAF4B, TBC1D22A, TCP11L1, TESK2, TIMP3, TMEM53, TMUB2, TNFAIP8, TTLL1, TUBA3C, TXNIP, YIPF4, YPEL5, ZER1, ZNF419, ZNF571, ZNF606, ZNF767P

Decreased expression (98):
- JMJD4 (jumonji domain containing 4)
- PIGL (phosphatidylinositol glycan anchor biosynthesis class L)
- EYA2 (EYA transcriptional coactivator and phosphatase 2)
- COCH (cochlin)
- CARD8 (caspase recruitment domain family member 8)
- CUTC (cutC copper transporter)
- AEN (apoptosis enhancing nuclease)
- TIMM50 (translocase of inner mitochondrial membrane 50)
- ZNF692 (zinc finger protein 692)
- CCDC88C (coiled-coil and HOOK domain protein 88C)
- NDRG4 (NDRG family member 4)
- DUSP5 (dual specificity phosphatase 5)
- MIR22HG (MIR22 host gene)
- UNC119 (unc-119 lipid binding chaperone)
- MFSD12 (major facilitator superfamily domain containing 12)
- LYPD1 (LY6/PLAUR domain containing 1)
- TRIM25 (tripartite motif containing 25)
- TBL1XR1 (TBL1X/Y related 1)
- SNAPC2 (small nuclear RNA activating complex polypeptide 2)
- HEATR3 (HEAT repeat containing 3)
- DVL1 (dishevelled segment polarity protein 1)
- RAI14 (retinoic acid induced 14)
- METTL8 (methyltransferase 8, tRNA N3-cytidine)
- SLCO4A1 (solute carrier organic anion transporter family member 4A1)
- SH2B3 (SH2B adaptor protein 3)
- SLC27A6 (solute carrier family 27 member 6)
- CTPS1 (CTP synthase 1)
- CLN6 (CLN6 transmembrane ER protein)
- SIGIRR (single Ig and TIR domain containing)
- DOCK1 (dedicator of cytokinesis 1)
- ENDOG (endonuclease G)
- SP140L (SP140 like nuclear body protein)
- MAMLD1 (mastermind like domain containing 1)
- PYCR3 (pyrroline-5-carboxylate reductase 3)
- CCDC85C (coiled-coil domain containing 85C)
- GNA12 (G protein subunit alpha 12)
- RRP15 (ribosomal RNA processing 15 homolog)
- CLDN9 (claudin 9)
- SLC7A5 (solute carrier family 7 member 5)
- IFT140 (intraflagellar transport 140)
- ABCC4 (ATP binding cassette subfamily C member 4 (PEL blood group))
- NFIC (nuclear factor I C)
- EPHA2 (EPH receptor A2)
- UAP1L1 (UDP-N-acetylglucosamine pyrophosphorylase 1 like 1)
- FPGS (folylpolyglutamate synthase)
- CABYR (calcium binding tyrosine phosphorylation regulated)
- CEP85 (centrosomal protein 85)
- LAMA3 (laminin subunit alpha 3)
- LIN7B (lin-7 cell polarity scaffold B)
- P2RY6 (pyrimidinergic receptor P2Y6)
- LRRC20 (leucine rich repeat containing 20)
- BAK1 (BCL2 antagonist/killer 1)
- MON1B (MON1 vesicular trafficking associated B)
- P2RY2 (purinergic receptor P2Y2)
- TSPYL2 (TSPY like 2)
- CCDC86 (coiled-coil domain containing 86)
- SGK1 (serum/glucocorticoid regulated kinase 1)
- WDR62 (WD repeat domain 62)
- CHAC1 (ChaC glutathione specific gamma-glutamylcyclotransferase 1)
- DIP2A (DIP2 acetate--CoA ligase A)
- OTUD3 (OTU deubiquitinase 3)
- TLE5 (TLE family member 5, transcriptional modulator)
- PHLDA2 (pleckstrin homology like domain family A member 2)
- ASPHD1 (aspartate beta-hydroxylase domain containing 1)
- FBXO31 (F-box protein 31)
- DLEU2 (deleted in lymphocytic leukemia 2)
- METTL4 (methyltransferase 4, N6-adenosine)
- CDR2L (cerebellar degeneration related protein 2 like)
- IFRD1 (interferon related developmental regulator 1)
- GNB1L (G protein subunit beta 1 like)
- TRIP10 (thyroid hormone receptor interactor 10)
- CLEC16A (C-type lectin domain containing 16A)
- POLR3D (RNA polymerase III subunit D)
- GJA1 (gap junction protein alpha 1)
- DNAJA1 (DnaJ heat shock protein family (Hsp40) member A1)
- RRS1 (regulator of ribosome synthesis 1)
- CAPN15 (calpain 15)
- EIF5A2 (eukaryotic translation initiation factor 5A2)
- TGFB3 (transforming growth factor beta 3)
- EFHD2 (EF-hand domain family member D2)
- PCOLCE2 (procollagen C-endopeptidase enhancer 2)
- ATAD3A (ATPase family AAA domain containing 3A)
- RGS19 (regulator of G protein signaling 19)
- SPHK1 (sphingosine kinase 1)
- DDX31 (DEAD-box helicase 31)
- EAF2 (ELL associated factor 2)
- GRWD1 (glutamate rich WD repeat containing 1)
- FERRY3 (FERRY endosomal RAB5 effector complex subunit 3)
- IL17RB (interleukin 17 receptor B)
- LIN7A (lin-7 cell polarity scaffold A)
- RPUSD2 (RNA pseudouridine synthase domain containing 2)
- TLCD3A (TLC domain containing 3A)
- FHOD1 (formin homology 2 domain containing 1)
- ENTPD7 (ectonucleoside triphosphate diphosphohydrolase 7)
- CTDNEP1 (CTD nuclear envelope phosphatase 1)
- SULT2B1 (sulfotransferase family 2B member 1)
- RASSF1 (Ras association domain family member 1)
- FAM30A (family with sequence similarity 30 member A)
